Gene set: EGR3
Species: Homo sapiens
Database: Harmonizome dataset LINCS L1000 CMAP CRISPR Knockout Consensus Signatures
Description: early growth response 3. This gene encodes a transcriptional regulator that belongs to the EGR family of C2H2-type zinc-finger proteins. It is an immediate-early growth response gene which is induced by mitogenic stimulation. The protein encoded by this gene participates in the transcriptional regulation of genes in controling biological rhythm. It may also play a role in a wide variety of processes including muscle development, lymphocyte development, endothelial cell growth and migration, and neuronal development. Alternative splicing results in multiple transcript variants encoding distinct isoforms.[provided by RefSeq, Dec 2010] (NCBI Entrez Gene Database, 1960)
Link: https://ncbi.nlm.nih.gov/gene/1960
Set type: gene perturbation
Association: gene-gene associations by differential expression of gene A following perturbation of gene B
Measurement: gene expression by L1000 assay

Increased expression (249):
IFI27, ADIRF, XIC, MT1X, EIF5, PLAAT3, FTH1, MT1E, MIR22HG, KRT14, BIK, SCGB2A2, AMIGO2, HSPB1, TPD52, RNASE1, CXCL14, HSPA1A, SLC30A1, MT1G, MT1F, AQP1, HMOX1, CYP4B1, GPRC5A,
HERPUD1, AREG, HTRA1, SWAP70, PTK2B, GADD45A, EFHD1, PLS3, PLK2, GPNMB, TPST2, ARL4A, RND3, CHI3L1, SPRED2, EZR, POU2AF1, SMURF2, TUBB2A, KRT23, NEAT1, PTGS2, ARHGAP29, MT1H, LSM5,
CLU, S100A8, TUFT1, CA12, CLEC3B, RGCC, CTTN, H2BC5, MICAL2, DDIT3, CRYAB, ALOX5AP, SIK1, ABCG1, ADGRF5, CDKN1A, ITGAV, CTSD, THBD, STK26, SAT1, SQSTM1, PLAU, NUAK1, SCGB1D2,
VAMP8, SGK1, C1QB, JCHAIN, DUSP5, RELB, IFI6, SLC2A1, PPP1R16B, NOTCH2NLA, ARHGEF2, DDX3X, PDGFA, JAG1, LBH, OFD1, THBS2, GJA1, MYO1B, BAMBI, UPP1, DNAJB9, IL32, CA4, PEG10,
ZNF721, SGCE, HOPX, RAB9A, LITAF, CXCL13, SLC31A2, MB, SLC39A8, IL18, PPFIA1, PLAAT4, BTG2, TSC22D2, MT1HL1, SDCBP, THY1, STC2, TRIM8, CA2, CTSH, TIPARP, TNS3, MTCL1, PIM2,
MCL1, SLC20A1, PERP, EIF1AX, BTK, EIF2S3, CD79A, PELI1, STEAP3, BCL3, RAPGEF2, PLPP1, KDM6A, XPO7, ZBED2, RGS13, GARRE1, RGS2, HSPA5, SLC38A1, ASS1, C4BPA, LTBP2, CMAHP, CD9,
RAB29, HAUS2, S100A11, CKS2, DNAJB2, GPX2, MKNK2, LOXL2, RAP2B, GPR137B, REXO2, WASL, ABHD4, FAM110B, GALNT1, NNMT, MAP1LC3B, VSIG4, CAV1, HSPE1, HSPH1, TAGLN2, BCL2L1, DKK1, AIM2,
PTHLH, ELOB, RRAGC, RAPGEF5, ATP8B1, PPP4R3A, CNIH4, HSPA2, STK17A, PPM1A, UBE2H, CYB5R1, SPTBN1, MAFB, RGS16, NPIPB3, SUSD6, SQOR, SCGB2A1, MYLIP, ZNF160, RFTN1, FNDC3B, IDS, OGT,
AKR1B10, DOCK9, SLC2A6, LAMC2, ELL2, SRPK1, HMGCS1, TENT5C, TXN, DUSP6, SLC7A5, OGA, GSR, NAT1, CNN3, RGS5, H2AC6, DIP2A, ITGB4, LIMS1, SEL1L3, SLC35D1, PLEKHM1, VPS4B, OLFML2A,
HSP90AA1, TBL1XR1, ABCA1, ELF4, HECA, CTSK, FKBP11, BTG1, SMPDL3A, CHIC2, MAN2A1, VCAM1, ALCAM, BGN, CYB5A, CCNG2, PFN2, PLEKHB2, DNAJB1, SLC17A5, YTHDF1, CST1, RGS4, ASNS

Decreased expression (249):
RPS4Y1 MEIS2 DLK1 FHL1 TFF1 SFRP1 DES LGALS13 SVIL CSGALNACT1 IFRD2 SRC ALDH1A2 NME4 GAS1 PRKCA FXYD6 LTF WNT5A IDH2 NR2F1 KIF20A TMEM158 KDM5D ACP3
PDLIM3 BIRC5 MYBPC1 SPARC PLCB1 PAN2 CDC42EP4 NTS MSMB EEF1A2 ADO MYH2 CNN1 LIG1 IFITM3 TSPYL5 CSRP3 USP13 HACD1 SLC35E2B MYL2 SOX11 DHRS3 PRKACA LRRN3
FABP6 ACTA1 GREB1 SORBS1 HLA-DPA1 USP18 RNF130 EIF1AY ACTG2 H1-10 SERPINB6 MYL6B IL27RA MBOAT7 ATP2A2 KLHL41 RNASEH2A LPAR6 PRKD1 RPS6KA1 SLC2A4RG GNAS DHTKD1 CKM PRMT1
AKAP7 PAFAH1B3 TMEM38B TUBA1A ROBO1 STUB1 LMNB1 MDFIC PLPP3 AGR2 ID4 MDK ACTC1 PTGER2 COQ2 SAMHD1 HSPB7 SMARCA1 PGD PRAME HERC5 OLFM4 HS2ST1 TBC1D31 FOXM1
CYC1 GNAL FHOD3 C7 SERPINA3 TMSB15A NT5DC2 MYL1 PLEKHO1 PER3 DCHS1 ANXA6 ICMT ACTN2 TPM2 PLN GALNT12 AURKB STON1 CPVL DAG1 NCAPD3 AOX1 EFNB3 CPS1
LMOD1 TCAP SYNM MYCL PROM1 NCAPD2 MSRB2 ESPL1 GABRP MOXD1 PCNT NELL2 OLFM1 DCK SLC25A11 WASHC4 MYBL2 NIPSNAP2 ERAP2 MYOT NPR3 CCR2 NCAM1 PITPNC1 EGR2
GYPC ASF1B TNNI2 PYGM CCNG1 ETFB TNNI1 TP53 CXCL12 ALDOC AMH PCP4 ELP5 LGR5 CEACAM5 SNCA THYN1 JPT2 MACROH2A2 ADCY3 IMPA2 IFITM2 TMEM187 ATP5F1C PDZRN3
PIMREG NUSAP1 PSRC1 DMD TTN TRIP13 B4GALT6 NBL1 PBX1 STX10 HS3ST1 COX6A2 TBC1D16 PITX1 DLGAP5 SMPX MAP3K5 ARID4A PTOV1 GYS1 PCYOX1L SPON1 TSPAN8 PGAP1 ATP5F1B
LDB3 TNNC2 NDN IGFBP3 GNB5 COQ8A PHB2 NQO1 NKX3-1 LOXL1 PIP4K2B CD200 HOXC6 NMU NR2F2 INSM1 TAF7 MAGEA3 VLDLR ECH1 MNS1 CASP10 PRR15L MPP1 RUVBL1
NHS ATP2A1 LMNB2 TPM3 TADA2A ZFPM2 SDC2 MYL11 SUB1 CPE TPX2 MUC5AC ALDH1A3 ACADVL HOXB6 TNNC1 CHEK2 EIF4EBP1 RGS10 VCAN CCR5 MACROH2A1 PCSK1 TRAPPC12
